Organism: Rattus norvegicus
Source: Enrichr library TG GATES 2020
Set type: genes differentially expressed in rat or human cells and tissues after a compound
Resource: https://toxico.nibiohn.go.jp/english/

Genes (198):
2610008E11Rikl Abcc2 Abcc3 Abcc9 Abhd2 Abi3bp Acat2 Acer2 Acmsd Acyp1 Adgrf5 Adss1 Aif1 Akap8l Akr7a3 Aldh1a1 Aldh1a7 Ang Ano7 Anxa7 App Por Arhgef28 Arpp19 Atp11c
Atp1b1 Avpr1a Axin2 Bcl2l11 Bcl6b Bkgd Bmf C1qtnf1 Ca2 Cacna1f Ccl5 Cd24 Cdca7 Cemip Cenpk Cep76 Cers6 Cidea Cited2 Cldn10 Cltb Cndp2 Cotl1 Cpa3 Cpt1a
Creg1 Cryl1 Cyfip2 Cyp1a2 Cyp3a23-3a1 Cyp4a8 Cyp7a1 Dab1 Ddc Dhfr Dlgap1 Dyrk2 Ebpl Ednrb Eif4ebp3 Epb41l5 Ephx1 Ephx2 Fbxo27 Fen1 Fmo1 Foxa3 Foxp1 Fxyd1 Gata4
Gde1 Gdf15 Gja4 Gmnn Gnmt Grk5 Gsr Gsta3 Gstm2 Gsta4 Gstm3 Gstm4 H6pd Hebp2 Hibch Hs2st1 Htatip2 Icoslg Id4 Igfbp1 Igsf10 Il33 Inhbc Isg20 Isyna1 Jun
Jund Klf15 Lgsn Lmnb1 Lmnb2 LOC102546766 LOC102554026 LOC102555400 LOC501038 Lox Lrg1 Lrp5 Mad2l1 Magee1 Manba MCHM2 Mcm3 Mcm5 Mdm2 Me1 Mgst2 Mlec Mmgt1 Mnd1 Mpg
Mrpl49 Mthfr Mylip Myo1b Nadsyn1 Ncaph Nr1i3 Nrbp2 Oaf Pafah1b1 Palm2akap2 Parp1 Pck1 Phgdh Pik3c2g Plin2 Plpp2 Plpp3 Pmepa1 Polg2 Polr3g Ppp2r2a Prelid2 Procr Psat1
Psmd14 Pter Ptprm Pyroxd2 Reep6 Rfc2 Rmdn2 Rnase4 Rprm RT1-Ba Sgpl1 Sh3yl1 Slc13a2 Slc13a3 Slc13a4 Slc17a3 Slc25a25 Slc35e3 Slco1a6 Slfn2 Smagp Smpdl3b Snrpa1 Sri Srxn1
Stard13 Stbd1 Tcn2 Tk1 Tkt Tmem79 Tmem97 Trib3 Tsc22d1 Tubb5 Txnrd1 Ufl1 Uggt1 Ugt2b1 Vav2 Vps37b Wsb1 Xrn1 Zdhhc2 Zfp267 Zmiz2 Zwint

Gene set: 3d PB
